CRCGN012_HEPG2_24H:I04
Homo sapiens, Harmonizome dataset Carcinogenome Chemical Perturbation Carcinogenicity Signatures

penicillin-v-potassium 2.57 um perturbation at 24 h in HEPG2 (Carcinogenome)

Set type: small molecule perturbation
Association: gene-small molecule perturbation associations by differential expression of gene following small molecule perturbation
Measurement: gene expression by L1000 assay

Increased expression (29):
- RPP38 (ribonuclease P/MRP subunit p38)
- ABCC5 (ATP binding cassette subfamily C member 5)
- MOK (MOK protein kinase)
- CCL2 (C-C motif chemokine ligand 2)
- SQOR (sulfide quinone oxidoreductase)
- E2F2 (E2F transcription factor 2)
- HERC6 (HECT and RLD domain containing E3 ubiquitin protein ligase family member 6)
- ST3GAL5 (ST3 beta-galactoside alpha-2,3-sialyltransferase 5)
- CBR3 (carbonyl reductase 3)
- CSK (C-terminal Src kinase)
- NUDT9 (nudix hydrolase 9)
- PPARG (peroxisome proliferator activated receptor gamma)
- CIAO3 (cytosolic iron-sulfur assembly component 3)
- FZD7 (frizzled class receptor 7)
- CYCS (cytochrome c, somatic)
- SLC27A3 (solute carrier family 27 member 3)
- CEP57 (centrosomal protein 57)
- H2BC12 (H2B clustered histone 12)
- RXYLT1 (ribitol xylosyltransferase 1)
- LPAR2 (lysophosphatidic acid receptor 2)
- JADE2 (jade family PHD finger 2)
- POLG2 (DNA polymerase gamma 2, accessory subunit)
- KIF14 (kinesin family member 14)
- P4HTM (prolyl 4-hydroxylase, transmembrane)
- ADGRE5 (adhesion G protein-coupled receptor E5)
- PSMB8 (proteasome 20S subunit beta 8)
- HSPA1A (heat shock protein family A (Hsp70) member 1A)
- ATP11B (ATPase phospholipid transporting 11B (putative))
- TIAM1 (TIAM Rac1 associated GEF 1)

Decreased expression (19):
DNAJA3 LDHD PCCB CNDP2 HERPUD1 IARS2 KDM3A DNTTIP2 FIS1 UBE3C GNAS DHRS7 PCK2 SCAND1 ZNHIT1 SNX11 ERBB2 PDHX SPAG4
